# MTOR CPC006 A375 6H:BRD-A23770159-001-02-3:11.1

Organism: Homo sapiens
Source: KEA3, L1000FWD kinase drug targets library
Content: genes that change under drugs that target the kinase (L1000)

Genes (410):
OSBPL8, CLDN3, PSIP1, WFDC2, TGFBR2, PMAIP1, GNA11, MAOB, TFPI2, ZNF586, CD55, GJA1, FSTL1, PACSIN3, JUN, ETV1, PSPH, POU2AF1, GBE1, MMP19, ENPP2, GREM1, ABCB1, QDPR, ADAMTS1,
CD200, AKR1C1, CLTB, HOXB7, KIF14, FXYD5, DHRS2, SERPINE2, LAMC2, HEY1, GNE, TSPAN6, TCTA, CDC42EP4, RPS6KA1, NFATC3, AQP9, ATP9A, BMP2, RELB, PRSS21, CBLB, VWF, CLIC4, MYC,
MAP7, KDM4B, EDN3, POLE3, PLAUR, SLC26A2, STC1, QSOX1, CAV1, ATP8B4, SLC2A1, SCD5, ADAM28, XIST, CD47, SRSF6, DESI2, TFPI, FSD1, HAMP, IL1RN, FGFBP1, FOXA1, IFRD2, SLC7A5,
TNS3, COL18A1, BAZ1A, CFH, COL5A1, KRABD4, ACP5, KLHDC2, HBEGF, VCAN, GLRX, HOXB2, FMO3, PNMA8A, PCLAF, LAMA4, ITM2A, CST1, PTPRZ1, AQP3, PFDN4, SGCE, MAF, ABCA8, AXL,
NOP53, PRSS23, CDH6, ASS1, CA12, BASP1, SRPX, ANXA3, COCH, CP, PDE4B, EFNB2, ADH1B, ACOT7, TPD52L1, SCG5, AMACR, IDH1, KLK5, CDKN1A, TNFSF10, RTN2, LAMP2, PIP, C1RL,
ZBTB20, ATP1A1, TLR4, SRI, SMAD3, GNG11, HOXA5, BANK1, LXN, AFP, CD19, EREG, LARP1, MTDH, HTATIP2, GOLPH3L, NPRL2, PEG10, VSNL1, NEDD9, MAP2K5, PHLDA2, MLLT3, TGFA, EHF,
DPP4, CANT1, PCMTD2, EXOSC4, CXCL5, UCHL1, TYRO3, CXCL13, GPRC5A, CHST3, TRIOBP, SQSTM1, ABCC4, CST3, LITAF, SLC27A2, AMDHD2, COX5A, ITPR2, NIT2, RAD23B, KRT81, TMEM176B, CALB1, TUBA1A,
RPS21, HS2ST1, PSAT1, BNIP3L, ISG20L2, HOXC6, UGT2B28, S100P, MEIS2, H2AC25, IGFBP3, ABAT, DDX21, RNASE4, JAM3, GDPD5, CDA, MAN1A1, EI24, LUC7L3, GPR137B, RRM2, APOD, MAGEA6, ME1,
CXCL14, SPOCK2, SEC11A, CDKN2C, SH3TC1, F3, ACD, AUTS2, SEMA3B, PDGFRA, RDH11, CXCL11, TM9SF3, SATB2, MST1R, CTSB, ITPR3, YPEL5, RECQL, SRGN, SLC2A5, TNNC1, MRPS12, LOXL1, ADD3,
SERPING1, SCGB2A1, VNN1, KLF5, RBM3, YARS1, ZFP36L1, ALB, GALC, ID1, FAR2, SPINK1, KRT16, ACAA1, C1S, GPM6B, MAP1B, PIAS1, PLIN2, TFF2, TXNRD1, CHSY1, TM4SF1, NOL3, DST,
IGFBP7, PIGR, HMOX1, SRM, ASNS, HNMT, MRTO4, SERPINF1, AKAP1, IL1R2, VCAM1, FCER1A, LRBA, TSPAN12, HOMER3, EPS8, ZNF91, AIMP2, NETO2, THY1, SLC16A4, DUSP1, CHAC1, TOB1, C1QA,
LGALS1, N4BP2L1, CLCN3, TFRC, SCGB1D2, ASPM, TMEM158, MT1X, ASPN, PPAT, NAXD, PCK2, SLC7A8, PPFIBP2, NFIB, E2F2, USP3, ATF3, CYP51A1, RNF43, PPIF, SLCO3A1, EDNRB, SPINK2, PSMD2,
NAT1, RAB5C, IGHM, CDH2, PAGE4, ALDH3A1, TGFBI, SNX5, TXNDC9, DNAH3, TNFSF4, PVALB, MICALL1, PRKAR1A, IGFBP6, LPL, RHOBTB3, KRT17, YES1, SLC15A2, MXRA5, MT1F, KLK10, IFI27, AKR1C2,
ITPR1, CXCL8, PLAT, CORO2A, FCGBP, LGALS8, SEMA4C, CYCS, OSBPL3, PTX3, P2RX5, SLC39A4, PGBD5, CXCL1, YKT6, CCDC86, NLRP2, DHRS11, EFEMP1, KIAA0753, PLA2G2A, SPRED2, PDXK, HMGCR, FIS1,
CLIC5, RECK, OPHN1, KANK2, CLC, NME4, CLU, ZEB1, MT1E, GUSBP3, SLC17A9, CD59, PROM1, MYB, TENT5A, CCN2, ALDH1A3, MAST2, MAGEA3, ASPH, AP1M2, AKR1C3, GLUL, PLK1, WASHC4,
DNAJB1, TMSB15A, PLA1A, EPB41L4B, KLF4, GALNT3, C1QB, PERP, ALCAM, N4BP2L2, GEM, CCNG2, SDC2, VAMP8, CXCL10, OXTR, CTSC, CD163, ZBED2, MLLT11, PNO1, ITGAE, MACF1, NFKB2, ATP6V0D1,
GCLC, CHST15, PRKAR2B, RCAN1, AMFR, F2R, SLC6A8, NQO1, IRX5, ARHGEF10
